Set: MS4A6E
Species: Homo sapiens
Database: Harmonizome dataset LINCS L1000 CMAP CRISPR Knockout Consensus Signatures
Description: membrane spanning 4-domains A6E (NCBI Entrez Gene Database, 245802)
Link: https://ncbi.nlm.nih.gov/gene/245802
Set type: gene perturbation
Association: gene-gene associations by differential expression of gene A following perturbation of gene B
Measurement: gene expression by L1000 assay

Increased expression (249):
NUSAP1, HOXC6, PRPF4, XPO7, INSIG1, OIP5, SNX7, TFF3, ZBTB18, IMPA2, LSM5, CLU, HMGB1, HELLS, HBB, PCMTD2, PCLAF, EIF4G1, SERPINB4, OLFM1, AKAP7, FGFR1, BHLHE41, PBX1, CEP43,
LMNB1, GSPT2, RUFY3, GSTA4, XIC, SUB1, TBL1XR1, PRKDC, KIF20A, SOX11, HMGB3, ARL6IP1, PAFAH1B1, MAD2L1, SET, FKTN, NUDT11, NNMT, ANO1, EEF1A2, DLGAP5, FRY, UBE2E3, GAPDH, CHN1,
FIS1, RUVBL1, ANXA5, MAB21L2, CPOX, PRDX2, MAGEA3, UGT2B15, CST3, KIF11, SPC25, CKAP2, DPYSL3, RAB20, TNC, RXRA, NES, HADHA, SHCBP1, P4HB, CTSZ, DCK, FSD1, IGFBP2, GTSE1,
ICMT, SMC2, KIAA0232, FBXO5, NDC80, TYMS, SRSF1, RTF1, STAT3, LEPR, FBXO3, NCAPG2, DUT, PSMC3, MYH11, TPI1, SIAH2, TMEM38B, FANCG, RAD51AP1, SKP2, ANKS1B, CEP55, FASN, TMED2,
NPTX2, RMI1, LIG1, FTO, RGS5, ITGBL1, CENPE, PPA2, FBP1, SLC6A8, TPM2, SAXO6, GRAMD1C, POLE2, GOLGA8A, TACC3, POLE3, SLC3A1, LGR5, GGH, MAOB, CYP2B6, TSPAN5, ASCL1, PDIA4,
OBI1, TUBGCP3, CYP2C9, RRM2, CIT, ZNF107, SEPHS1, TOP2A, CHI3L1, TXNDC9, ASF1B, ANXA6, NEMP1, OXCT1, HNRNPR, RSL24D1, CD200, ZNF22, ELOVL6, HPF1, ETNPPL, IL27RA, CNOT8, TNS1, FANCI,
NEIL3, SCAF11, ANP32E, TOB1, NTRK2, ISOC1, HNRNPA3, RESF1, VCP, TMPO, RBM26, FGFR3, C1orf174, MAGEA4, NSD2, KIF18A, MAGEA12, USO1, UGT2B28, MTCL1, VCAM1, EHHADH, SLC25A37, FBXW2, SPAG5,
TMCC2, BUB1, COMMD8, THAP9-AS1, ASPM, NANOG, PAPSS1, RALGPS1, GRB14, TNS3, PMCH, CRYZL1, FAM169A, PARPBP, SLC35A5, UGT2B17, REV1, HYOU1, TK1, NUCKS1, SLC1A1, CPT1A, MAGEA1, SCD, RAB29,
LRIG1, PANK3, PRC1, KLHDC2, FOXG1, TAF9B, MAOA, EGLN3, ANGEL2, CLDND1, RBM6, SYNE2, TPX2, AURKB, ELANE, PKIA, LPIN2, ARMC1, TFDP1, FOXM1, HNRNPL, MCOLN1, CBR4, COL14A1, F13A1,
TRMT5, ZNF532, PTP4A2, ATP5F1A, SLC37A4, E2F8, SH2B2, LBR, WDR76, MYBL2, BRCA1, SCAMP1, TMT1A, ACTC1, FECH, CRLF3, NEK2, MTAP, MFAP1, GET1, HOXA11, DMD, NRGN, FNBP1

Decreased expression (249):
IFI27, TACSTD2, LCN2, TCTA, GPRC5A, COG7, LGALS3BP, RNF167, GPNMB, HTRA1, SERPINB2, PLK2, GADD45A, GJA1, COCH, TFPI2, STXBP2, DKK1, TPSAB1, ATF3, IFIT1, S100A9, MX1, FN1, H1-2,
H2BC5, INAVA, CFB, LTF, SCGB2A1, SAT1, RND3, CTSD, IFI44L, LXN, KRT7, CRYAB, ANXA1, TGFBI, FXYD3, GALC, UBE2L6, ALDH1A3, KRT5, CLTB, SFN, TM4SF1, TNFSF10, PPP1R15A, AHNAK2,
TUBA4A, S100P, PHLDA2, NUPR1, MSMB, KLK11, PEG10, KRT81, LPAR6, TUBB2A, SLPI, CNTN1, IFIT3, TNFRSF12A, TAX1BP3, AKR1C2, HSPA1A, NVL, RHOBTB3, KYNU, TICAM1, CAST, CXCL10, KRT6A, IFRD1,
IFITM3, IGLL1, IFI6, HMOX1, S100A14, ISG15, MLPH, MAF, RRAGD, PSMB9, ECM1, QPRT, DNAJB2, CXCL1, H2BC12, CD74, HSPA6, AZGP1, KRT19, PRSS23, SIK1, ANXA3, USP18, PTK2B, SPOCK1,
TUFT1, TSPAN15, IER5, COBL, ADM, ATP5MJ, CCNB1IP1, DYNLL1, KRT8, PLXNC1, COL9A2, REXO2, AQP3, OAS2, IRF1, DSP, TPCN1, LAMB1, SERPINA5, CXCL8, CAPN3, RGS4, CD34, POSTN, KRT6B,
GPX3, MXRA5, REEP5, H2AC6, SGK1, CLDN3, IFITM1, IFI44, S100A8, FKBP1A, FABP5, TNFAIP3, RALA, RNASE1, SNHG32, ZNF91, SLC39A8, SNAI2, LSP1, MVP, NCF4, LAMC2, GCNT3, RSAD2, GSDME,
ALOX5AP, C3, CCL5, ASAP2, KRT23, KAZN, PTP4A1, PMAIP1, PARP12, LHFPL2, ISG20, PPM1H, CLEC2B, INHBA, GBP1, APOD, IL1B, MAFF, GPRC5B, HDAC9, RELB, CRISP3, OAS1, CDKN1A, FCGBP,
NEU1, LAMP3, AKR1B1, MX2, NCF1C, PYCARD, PSMB8, INPP4B, PIEZO2, CSF1, LIMK2, BAMBI, UBA7, MAL, HSD11B2, ZIC1, POLR2D, NME4, KRT14, SEMA3B, AKR1C1, PEG3, IGFBP6, HSPA2, LCP1,
BTN3A3, DUSP14, NID2, SERPINF1, SKAP2, PDZK1IP1, IVNS1ABP, KLF4, KRT18, BTK, HPGDS, EVI2A, MLLT11, CSTA, VLDLR, RPS27L, TIMM22, COL15A1, CYBRD1, BTG3, BEX4, JUP, PICALM, FOSB, GDF15,
STYXL1, HSPB1, CLDN7, TIPARP, BASP1, RTP4, GPM6B, GSK3B, RGS1, BIK, GRB7, FOSL1, CXCL11, IPO13, PMP22, IFIT2, SP100, CCN2, COL5A2, NXN, GPR137B, CYP24A1, SP110, ABHD11
